Compound: erythromycin
Species: Homo sapiens
Database: DSigDB
Evidence: expression signature from Connectivity Map microarrays

Down in PC3 cells (2):
- LINC00273 (long independently transcribed non-coding RNA 273)
- STIP1 (stress induced phosphoprotein 1)
